BRD-K67868012_PI-103_MCF10A_3_h_1.11_um
Homo sapiens, Harmonizome dataset LINCS L1000 CMAP Signatures of Differentially Expressed Genes for Small Molecules

Set type: small molecule perturbation
Association: gene-small molecule associations by differential expression of gene following small molecule perturbation
Measurement: gene expression by L1000 assay

Increased expression (76):
1060P11.3 ADH1B AEBP1 ALDH1A2 APBB2 BNIP3L C3 CARHSP1 CBLB CCNG2 CD14 CDK19 CDKN1B CDKN1C CFD CFH CHIC2 CILP CLEC2B CP CRIP1 CYP26B1 DAPK1 DCN FBN1
GPM6B GPRC5B GRB14 GSTZ1 GULP1 H1-2 H2AC6 H2BC5 HBP1 IGF1 IGF2BP3 IGFBP2 ISLR LAPTM5 MAFB MFAP5 MGP MS4A6A MTUS1 MXRA5 NNMT NPDC1 NPIPB3 OSR2 PAPSS2
PDGFRA PDGFRL PEG10 PLA2G2A PLSCR4 PPL RGCC SCGB2A1 SCNN1A SELENOP SERPINA3 SLC38A2 SLPI SNX2 SOX17 SPARCL1 SPON1 SYNE2 TFAP2A TFPI THBS2 TMT1A TNFSF10 TSC22D3 VCAN
ZFPM2

Decreased expression (58):
RASA4, NPR3, CCND2, PLK2, RRS1, HAS2, TOX3, ZDHHC6, CEACAM5, PFKP, GSAP, ACTN1, BAG2, MXRA7, PHLDA1, ANPEP, MAT2A, PPBP, JMJD6, CST7, IGL, SOX9, IGKC, FOSL1, RANBP6,
HSPB8, PHLDA2, CXCL1, ADIRF, SPRR3, HBEGF, CEACAM6, SDC4, MAFF, RUNX3, CXCL8, BCL2A1, IGHM, TNC, TNIK, EGR3, S100A9, PPIF, CNN3, EGR2, RNF128, MAP7, ODC1, IL1B, ADO,
PTPRN2, C2CD2, GLIPR1, KIF5B, PFKFB3, JUN, CCND1, CDC25A
